Organism: Homo sapiens
Source: Harmonizome dataset GEO Signatures of Differentially Expressed Genes for Viral Infections
Set type: virus perturbation
Association: gene-virus associations by differential expression of gene following viral infection
Measurement: gene expression by microarray

Increased expression (300):
HERC6, NCAN, NSG2, UBE2A, TRPM1, CITED4, DTX2, TM4SF1, PPIE, NOX3, CDK5R2, MARCHF8, GPR180, CCDC125, SLC29A4, UBL4A, APOD, IMPG2, ANKFY1, GRID2, CACNB4, RSAD2, PDP2, ING2, BRIP1,
SAMSN1, CLEC4D, TTC21A, RPA1, STK11IP, RPH3AL, CCDC187, CPLANE2, CLVS1, CASP7, FAM117A, GNG12, OR7G2, CXCL17, DIO2, PRP4K, ARSI, ABCA4, ZNF687, DALRD3, ADA2, MYD88, CALHM4, MED30, C6orf136,
LOC100129831, MYCBP, TBR1, LHFPL6, ZNF615, MITD1, NXPH1, DMRTA1, DERA, AP1AR, FUT3, NCOA5, LIMD1, DTNBP1, ZNF714, S100A3, TNRC18, CTSF, LGALS4, FRS2, SLC44A3, ADAMTS12, ACOD1, TESC, LTB4R,
TCFL5, TRAFD1, TAGAP, SPMAP2L, ADGRE4P, PIWIL4, LYAR, IHO1, PLCL2, GLRA4, ING4, OR7E47P, ZNF492, SLC9A7, STRN4, NR1D1, AREG, ESYT3, UGT1A8, SLC39A14, UBE3B, RPL3L, THUMPD2, TLR2, CHCHD4,
ZDHHC6, CTRC, PPAN, PRDX2, PLEKHG6, ISG20L2, SRPX2, HAMP, DUSP8, FBXL8, NDUFB9, DKFZP547J0410, ZNF496, RNPEPL1, PAX2, FAM199X, ARHGEF19, CHPF, RRAGD, SLC26A5, CBFB, MTA3, SLC6A14, RAB30, FAM174B,
NRIP3, MRPS25, LAMA4, KRT14, CCN4, CD80, MEP1A, RASSF7, ARL6, SPATA46, ID3, PSAP, CNIH3, SETD1A, SPMIP5, DNAJC6, NEGR1, KANSL2, PTPRN2, NPM3, PYM1, LTC4S, F3, ZNF830, SAP130,
CALM2, CCDC148-AS1, ATP1A4, TMEM184A, NUAK2, ZNF616, TBCCD1, CSTF2T, PSTPIP1, NEFL, CPSF7, MRPL15, GLIPR1L1, GFPT2, CTXN2, ZNF467, SMAD2, PRELID3B, CFAP36, DYSF, COPS6, STAT1, CD180, DOHH, NLRP9,
APAF1, PRKCQ, SLC39A9, ZBED3, SOS2, GNAI2, GNB4, TMEM14A, FBXO8, MARCHF2, TAFA5, LOC389033, XDH, NXPE1, ISY1-RAB43, NAA10, GPR37L1, PGLYRP1, DRC12, CPSF4, YY1, ADGRL2, PLIN3, GDPD5, AHCY,
TMEM140, CSF2, CNTLN, GSS, MORN4, R3HDM2, POLR2J4, PGAM5, FOXRED2, KDM8, LSG1, CCL20, VAMP2, CACNB3, SERPINA9, CCT8, CKAP4, IPO8, GGPS1, BDH1, PPP1R15B, MARCKSL1, SIAH2, ABCA2, ALDH1L1-AS2,
THYN1, NFE2, GALE, LHX2, EPB41L5, GBP6, TRIM66, DACH1, CHCHD2, CXCL2, B3GALT5, HNRNPA3P1, NUDCD2, NQO1, DLGAP1, WARS1, ACO1, RNF32, ATG16L1, PTPRZ1, NDST2, PLEKHB1, UROS, ASIC3, SLC9A8,
WDR5B, MRPL27, TRIM25, CDC42SE1, LACC1, CHAF1B, FAM161B, CACNA1B, NUDT16, RBP7, RFLNA, ARHGEF16, SNAI3, PDIA5, MATN3, LOC728392, HCP5, TMEM239, ITIH4, VCAN, IL1A, TCAM1P, GINS3, COPS7A, TOX2,
TSFM, ZNF524, MT1H, ATP5F1A, LPAR3, SLC18A2, FLJ33534, C2orf72, MTREX, HSD17B10, DPP6, FSAF1, MRPS26, SCN2A, BCL2L1, MAP1A, H3C7, TST, TWNK, SPATA2L, ZNF431, MED26, UBXN1, HFE, CATSPER4

Decreased expression (300):
KRTAP9-3, GAB3, NXF5, PHKA1, UQCRB, PLXNA1, TDRD6, SNX14, AQP1, TMEM45B, PSMA2, IPO11, DHX40, CMTM5, RFNG, ARSK, SLC35D1, GEMIN8, RBM15, DDX47, PPFIBP2, ABCF1, CRLF3, MPST, DIXDC1,
C2CD4A, MEX3A, OSBPL10, PRRC2C, TMC4, SHCBP1L, STT3B, AHDC1, ARHGDIG, EIF4A1, SLCO1B3, WFDC11, DERL1, DISP2, TMEM213, HOMER2, THY1, TCEAL8, ANKRD13D, LOC338963, LOC149373, TLCD4, METTL3, CLK4, SLC22A25,
MAP2K2, RPS20, GNG5, NIPAL1, ZBTB33, ERCC4, BAD, UBE2D4, ZNF445, TMIGD1, PAX7, ARMC12, RNASEK, GREB1, PRKCE, RNF44, CDX2, PRKAR1B, FAM193A, STARD4, LRRC63, GOLGA7, TBC1D14, EEA1, USP47,
C11orf24, C1orf105, CAMK2N1, SLFN5, WSCD2, TTC28, UBL5, ADAMTS15, CEP70, GPR50, SH3PXD2A, RAB21, TIMMDC1, GSG1, AQP5, RNF170, EDEM3, TET3, GNG2, KLF11, ZNF280D, CBX8, NDUFS7, EPS8L2, ATP6V0D2,
KDM3A, S100G, PRMT2, CBLIF, FOXA1, PEPD, CLCN1, AAK1, NR1I2, SMARCE1, ESR1, LRRIQ1, PKP1, RBFA, IRF9, ZNF358, TAF5L, OR2A14, MET, DFFA, CUEDC1, CD2BP2, FHIP2B, ADAM20P1, ADRB2,
LYPD8, CHRDL2, POP5, OR5M10, SEC31B, NES, GPR155, CLEC16A, AGRN, ITGA5, KIR3DL1, GINM1, ATP5MC2, TTC7B, AGTR1, ITGB2, XRCC5, MYL10, ALG12, FAM53C, LOC100131581, HCN3, CHFR, OR2T8, ECI2,
PCDHGA5, EVI2B, GUCY2C, SLC41A2, GALC, FSD1, PRG3, PIANP, ZNF681, YPEL3, STAT4, SSR1, DOCK9, GTPBP8, LOC100147773, NUDT19, PODN, FANCM, FILIP1, STEAP1, KLF4, PFN3, IK, TSTD1, PRH1,
LYZL6, TLCD2, GASK1B, PSRC1, USP42, ACSL5, OR4A5, PLPP2, ILK, SPATA9, CHRM5, KCTD4, MORF4L1, BCL2L12, ASNS, TMEM132E, EAF1, HSPB2, PLEKHO1, PITX3, RAD18, VAV1, UBAC1, NEIL1, EIF3D,
ABRAXAS1, PHACTR1, PTPRC, KRTAP10-2, TYMS, FAM131A, RIMS1, CA9, PKD2L2, SINHCAF, MFAP2, ZNF778, PDE4DIP, OR2C3, TBC1D25, ALDH1B1, RGS22, KRT80, CDK18, AGBL3, ADGRG2, SMA4, GRIA1, RAB3IL1, MAPK8IP1,
EIF4EBP2, WBP2NL, MMP23B, ESPL1, TBX15, CORO1B, PRKCH, COL2A1, SLC44A1, TMEM200A, MXD3, GRN, GPA33, KIR2DL3, YTHDF1, CDH17, HECW1, TMEM123, MAST1, ZC3H13, ARF1, TADA3, HTT, OTX1, C5orf24,
DPM3, LHPP, RGS5, YIF1B, CNNM2, GLB1L, MAGEE2, ZNF586, HINT1, LOC100131756, TLE1, KIAA0408, ZDHHC5, CPS1, ABAT, RNF168, TMED6, BUD13, HYAL4, NRXN2, KRT20, YWHAZ, MED1, SLC60A1, TMEM88,
FBXW8, PLCG1, ZBTB1, SCAMP4, FER, EXOSC9, SLC17A2, GZMM, NEUROD2, CNBP, RPRD1A, TFDP2, ESRP1, ACP6, NXF1, FLYWCH1, CLCN5, ACYP1, PPP3R2, NSUN2, C4orf33, SERPINB1, ARL6IP5, SOX13, LMF2

Set: A-VN-1203-2004(H5N1)_Day2-10^3pfu_22074594_GSE33263
Study: GSE33263
Link: http://www.ncbi.nlm.nih.gov/geo/query/acc.cgi?acc=GSE33263
